# BRD-K33211335_d-3-methoxy-n-methylmorphinan_VCAP_24.0_h_10.0_um

Organism: Homo sapiens
Source: Harmonizome dataset LINCS L1000 CMAP Signatures of Differentially Expressed Genes for Small Molecules
Set type: small molecule perturbation
Association: gene-small molecule associations by differential expression of gene following small molecule perturbation
Measurement: gene expression by L1000 assay

Increased expression (18):
- RDH11 (retinol dehydrogenase 11)
- ANXA5 (annexin A5)
- LRIG1 (leucine rich repeats and immunoglobulin like domains 1)
- IGFBP7 (insulin like growth factor binding protein 7)
- MT1G (metallothionein 1G)
- APOD (apolipoprotein D)
- SRPX (sushi repeat containing protein X-linked)
- MT1HL1 (metallothionein 1H like 1)
- ITM2A (integral membrane protein 2A)
- P4HTM (prolyl 4-hydroxylase, transmembrane)
- MT1F (metallothionein 1F)
- 1060P11.3
- MT1E (metallothionein 1E)
- MT1X (metallothionein 1X)
- MT1H (metallothionein 1H)
- SERPINF1 (serpin family F member 1)
- SPARC (secreted protein acidic and cysteine rich)
- NIBAN1 (niban apoptosis regulator 1)

Decreased expression (14):
- CD14 (CD14 molecule)
- CD163 (CD163 molecule)
- CD55 (CD55 molecule (Cromer blood group))
- CHGB (chromogranin B)
- HLA-DQA1 (major histocompatibility complex, class II, DQ alpha 1)
- ID2 (inhibitor of DNA binding 2)
- NOTCH3 (notch receptor 3)
- OBSL1 (obscurin like cytoskeletal adaptor 1)
- OPN3 (opsin 3)
- RAB11FIP1 (RAB11 family interacting protein 1)
- RGS2 (regulator of G protein signaling 2)
- RTN2 (reticulon 2)
- SDC1 (syndecan 1)
- TPM4 (tropomyosin 4)
